# CPC002 HA1E 24H-meclofenamic acid sodium salt monohydrate-10.0

Organism: Homo sapiens
Source: Enrichr library LINCS L1000 Chem Pert
Set type: genes differentially expressed after treatment with a drug or compound
Resource: https://clue.io/

Up-regulated or higher (92):
IQSEC3 ATG3 GNRHR MOG YWHAE NFATC3 HLA-DRA CPD OSBPL7 KCNQ1 ETS1 TAF1A CACNB1 ZZEF1 MAPRE3 DTNA PAX4 SYNRG CTNNAL1 OGT KCND3 ZFAND5 PLPBP PRPF4 NPDC1
STUM TMEM230 RAD50 REEP4 RPA1 P2RY13 HAVCR1 HTR5A ACTL7A ALOX5AP ID3 EPB41L2 IL6ST ADSL DNMT1 TAPBPL ZNF335 ITCH KDM6A CRTAP ZBTB24 CDC14B KCNJ12 APMAP SERPINA1
TJAP1 NRXN2 FOXN3 PKLR RENBP PPIA KCNS1 PLCE1 TBC1D1 TNFAIP8 RREB1 CD164 CCND2 NPEPL1 ENPP1 HSPG2 HUS1 ARID4B IFT81 IL16 SERPINB13 LHCGR KAT8 PRKG1 ITSN1
PRKCI PGAM1 KATNA1 ZSCAN12 RPS6KB1 WSB1 ZNF33B MPP3 ZCCHC24 RNMT LIMCH1 ETF1 AOX1 LDLRAP1 CREB1 MLEC WFDC8

Down-regulated or lower (46):
ACO2, ADAM20, AP3S2, ARTN, ATP9B, AURKA, BABAM2, C6orf62, CACYBP, CD6, CENPM, CEP135, CEP83, CFLAR, CREBBP, CSNK2A1, CYP2A7, DDX19A, DEPDC5, DHRS12, DHRS2, DNAH3, DNAJB5, DOK4, ELK1,
EPOR, EVA1B, GAPDH, GATA3, GGA1, GH1, GJA4, GOLGA1, GP9, GUCY1B1, GULP1, KLF3-AS1, PIN1P1, RPP38, SRCAP, TNFRSF4, UFM1, WIPI1, ZNF821, ZNF83, ZNF862
